BRD-K13662825_dinaciclib_A549_24_h_0.04_um
Homo sapiens, Harmonizome dataset LINCS L1000 CMAP Signatures of Differentially Expressed Genes for Small Molecules

Set type: small molecule perturbation
Association: gene-small molecule associations by differential expression of gene following small molecule perturbation
Measurement: gene expression by L1000 assay

Increased expression (70):
FOLR1, APOBEC3G, CCNE2, GLO1, FHL1, UGDH, MEIS2, EGR1, CTSZ, CLU, ADH1B, PSMB9, AIF1, CD44, FMO2, IGFBP7, CFB, STC2, MMP12, IFITM1, MXI1, PLAAT4, GLUL, TIMP3, HLA-E,
RAB25, CXCL11, ZSCAN18, ALDH5A1, FOSB, EXOSC4, CD52, 1060P11.3, SPARC, CXCL9, NR4A2, NQO2, DKK3, FOS, CXCL13, SLPI, SERPING1, ZNF91, KCNMA1, BEX4, TF, LAMP3, CAPG, WFDC2, COL1A2,
IDO1, PTGS1, COL9A3, CHI3L1, GPX3, NIBAN1, HLA-DQA1, HSPB8, CTSS, RSAD2, PERP, ITM2A, SCPEP1, MYH11, CADM1, VEGFA, STC1, KLK10, EIF5A, FGFR3

Decreased expression (33):
- UBAP2 (ubiquitin associated protein 2)
- HSPA8 (heat shock protein family A (Hsp70) member 8)
- SMAD3 (SMAD family member 3)
- IRS2 (insulin receptor substrate 2)
- MARCKS (myristoylated alanine rich protein kinase C substrate)
- KCNN2 (potassium calcium-activated channel subfamily N member 2)
- UBE2C (ubiquitin conjugating enzyme E2 C)
- TIMM9 (translocase of inner mitochondrial membrane 9)
- DKK1 (dickkopf Wnt signaling pathway inhibitor 1)
- SUV39H1 (SUV39H1 histone lysine methyltransferase)
- C1orf115 (chromosome 1 open reading frame 115)
- MARCKSL1 (MARCKS like 1)
- TFF1 (trefoil factor 1)
- VCAN (versican)
- KRT10 (keratin 10)
- HSPH1 (heat shock protein family H (Hsp110) member 1)
- ALDH1A1 (aldehyde dehydrogenase 1 family member A1)
- POLE2 (DNA polymerase epsilon 2, accessory subunit)
- YBX3 (Y-box binding protein 3)
- TLE1 (TLE family member 1, transcriptional corepressor)
- PPP3CA (protein phosphatase 3 catalytic subunit alpha)
- TXLNA (taxilin alpha)
- HMOX1 (heme oxygenase 1)
- PCNA (proliferating cell nuclear antigen)
- PEG10 (paternally expressed 10)
- CDC20 (cell division cycle 20)
- TYMS (thymidylate synthetase)
- RNPS1 (RNA binding protein with serine rich domain 1)
- NR2F2 (nuclear receptor subfamily 2 group F member 2)
- GLOD4 (glyoxalase domain containing 4)
- MLPH (melanophilin)
- SCGB2A2 (secretoglobin family 2A member 2)
- TCN1 (transcobalamin 1)
